# CPC006 SW948 6H-mw-a1-12-10.0

Organism: Homo sapiens
Source: Enrichr library LINCS L1000 Chem Pert
Set type: genes differentially expressed after treatment with a drug or compound
Resource: https://clue.io/

Up-regulated or higher (46):
ABCD3 APMAP ATN1 ATP5MJ ATP6V0A1 AURKA C11orf71 CAPN10 CAST CCDC59 CD44 CDC14B CDC45 CEP104 CHD8 DICER1 DPY19L2P2 ENPP1 EPHX2 GTF2E2 HADHA HLA-DMB HNF4G HSP90B1 HUNK
HUS1 IER3 IL22RA1 KIF18B MELK MPP3 MSX1 NOX4 NREP NTRK2 PATJ PDIA5 PHGDH PRCP PTPRF SASH3 SMYD3 SUB1 TGM2 TIPARP UTP14A

Down-regulated or lower (24):
AQP1, BLNK, BLOC1S1, BMP3, CALM1, CALR, CHD3, CIB2, CLTCL1, CNDP2, DSP, ELK4, ERBB3, GABRA6, GATA2, GNPAT, HESX1, IQGAP1, NOP14-AS1, NRF1, OXA1L, PLEKHM1, SMNDC1, XBP1
